Gene set: LJP006 MCF7 24H-JW-7-24-1-0.37
Species: Homo sapiens
Database: Enrichr library LINCS L1000 Chem Pert
Set type: genes differentially expressed after treatment with a drug or compound
Resource: https://clue.io/

Up-regulated or higher (29):
ACKR3, AKR1C3, ANXA4, CCNG2, CLEC3B, CP, DDX3Y, ETV5, H2AC6, HSPA2, IER5, KDELR1, MYC, NOP53, OBSL1, PAM, PROM1, QPCT, RPL31, RPS4Y1, SAMD4A, SH3BGRL, SMAD7, SORBS3, SPATA20,
ST6GALNAC2, TNFRSF21, WAC, WNK1

Down-regulated or lower (13):
- ACAT2 (acetyl-CoA acetyltransferase 2)
- CDC25A (cell division cycle 25A)
- CDC6 (cell division cycle 6)
- DHCR7 (7-dehydrocholesterol reductase)
- DLD (dihydrolipoamide dehydrogenase)
- FABP7 (fatty acid binding protein 7)
- FAH (fumarylacetoacetate hydrolase)
- FEN1 (flap structure-specific endonuclease 1)
- GLIPR1 (GLI pathogenesis related 1)
- MME (membrane metalloendopeptidase)
- NQO1 (NAD(P)H quinone dehydrogenase 1)
- PSMC3 (proteasome 26S subunit, ATPase 3)
- SPP1 (secreted phosphoprotein 1)
